Gene set: CHD1 KO 22RV1 HUMAN GSE84610 RNASEQ
Species: Homo sapiens
Database: Enrichr library TF Perturbations Followed by Expression
Study: GSE84610
Set type: genes differentially expressed after knockdown, knockout, mutation or overexpression of the named gene
Resource: http://www.ncbi.nlm.nih.gov/geo/

Up-regulated or higher (387):
ABHD2, TUBA1B, CTSD, PHB2, LRRC8A, PTPRF, HSP90AB1, MAGEA2B, H3C15, APLN, PRPF8, RPL39, EIF3G, ACO2, SCRIB, TNFRSF10B, SYT4, GPX4, TRIB3, TNRC18, MARCKS, RPS19, ACTB, SLC22A5, USP22,
MAL2, PABPC1, EEF2, FTH1, CALR, SREBF2, SARAF, KDM5B, S100A9, GPM6A, RPL32, MT-CO3, NIBAN1, LRRC75A, H3C2, COPA, PFN1, SRPRA, CLSTN1, AHCY, ESYT2, NONO, CTDSPL, SND1, UQCRC1,
CD63, SLC25A21, CBX5, H1-4, TMEM248, HACD3, MTRNR2L1, MT-ND4, CS, ST3GAL1, UBR5, TOMM70, PCBP2, MYO1E, RPS2, RPS8, UBA52, NF2, DDB1, MYH9, MLF2, SLC25A39, DYNC1H1, RELN, CROT,
GAPDH, SLC4A2, MARCHF6, RANGAP1, PGAM5, EFNB2, CTDSP2, FTL, HAX1, ILF3, BCOR, MMP16, BAG6, PKM, PPP1R14B, FLNA, RPS28, SEC16A, PPP2R1A, UGT2B15, KPNA6, MACROH2A1, SLC7A5, SHMT2, RPL27A,
TUBB2A, PYCR1, TUBA1C, UBB, MT-CO2, FZR1, NUMA1, BCAP31, DAG1, SEC61A1, RPL3, KIF1A, SEMA3D, IGF2R, NOP53, SMARCA4, FKBP4, ITPRID2, TRAF7, KRT8, IARS1, H1-2, RPL13A, RPS6, CELSR3,
ACACA, CBLN2, H2AC19, MLEC, RHOA, PMEPA1, IRAK1, SESN3, EEF1G, NSD1, ABCA2, EIF3B, RPL35, HNRNPF, HSPA5, ESRP1, FRAS1, MAZ, GSK3B, MT-CO1, ERGIC3, H2BC21, PTP4A1, OGDH, ANKLE2,
ATP6V0B, TMED2, CDK4, GTF3C1, HNRNPUL1, SRRM2, COLEC12, GTF2I, ALCAM, UBA1, VGF, KRT18, FASTKD4, ENO1, SCAND2P, CLU, GNB1, ADAR, H2BC18, ATP2A2, RPL35A, MARS1, UBE3C, NSD2, NUP210,
INSR, LMNA, DDR1, EGFR, GLRX5, BSG, MDK, PLXNB2, XPOT, SLC3A2, TRIM28, MAP4, CHCHD2, SNRNP200, RPS17, RPL23AP42, MLLT6, SLC25A3, PRPF19, HDLBP, EEF1D, HIPK2, RPN1, OAZ1, PBRM1,
H3C14, ERGIC1, CCT3, ACTG1, CLDN7, RPL30, ARHGEF2, ZFHX3, MT-CYB, HNRNPC, ALDH3A2, SPINT2, EIF4A2, DCAF7, GANAB, SLC25A6, REPIN1, FLNB, PLOD3, ADAM15, APP, CCND1, ESYT1, UBR4, RPL8,
HSPA1B, ZNF354B, MCM7, RPS3, SACK1A, MTRNR2L8, RACK1, SLC1A5, H4C14, ATF6, HSPA8, GCN1, PTTG1IP, RNF187, CELF1, MAF1, RPN2, HOXB13, PARP1, USP5, IMPDH2, TRRAP, CANX, TMBIM6, H3C13,
H3C10, EPHA3, MED13L, GRINA, ARHGAP35, CFL1, ITGB5, P4HB, AARS1, EEF1A2, RPLP2, SON, UBE2S, ABCA3, BAZ2A, ATP1A1, EIF4G1, CKB, TUFM, LMNB2, RPLP0, MT-ND3, CCAR2, ALDOA, SCAP,
PRKDC, BLTP2, PIEZO1, CSNK1A1, PUF60, HUWE1, PRDX2, PHGDH, LARP1, DIP2B, CPNE3, TXNIP, EIF3CL, PPIB, CLIC4, CPE, ACADVL, ZNF217, LONP1, NCAPD2, RAB1B, VCP, AGO2, RPS16, POR,
STXBP5, RPS20, TNFRSF21, DPP7, SACK1H, RPL18A, GNAS, RBM15B, H3C3, LRATD1, CBX6, CD81, DIAPH1, NUDT4, PDIA3, TOMM20, PLEC, MYC, DHX30, APH1A, RSL24D1, IQSEC2, NXF2B, HYOU1, GNS,
H1-10, SMARCD2, PRRC2A, RPLP1, RPSA, SARS2, CUX1, PRRC2B, TMEM43, SUMF2, NFIX, ARF1, RIMBP3C, XBP1P1, TMED4, RCC2, RPS5, ARPC1A, LSM4, USP54, ACTN4, SEL1L, PDIA4, RPL15, RPL18,
BRI3BP, RPL29, ROBO1, MYBBP1A, SREBF1, CYC1, CFAP73, RPS10, FOXK1, DPYSL2, SUN1, AMFR, RMND5A, RPL36, SMG5, H1-5, TUBB4B, TMEM33, GPAA1, ANKRD30BL, APLP2, MTRNR2L6, GDF15, TPI1, INTS1,
MDH2, PPEF2, SLC7A1, SSR2, SBF1, NRSN1, EIF4A1, MVP, MTRNR2L11, RPS21, AHNAK, HSPA9

Down-regulated or lower (213):
ACADM, ACTR3, AGL, AKAP9, ANLN, ARHGAP5, ARID2, ARID4B, ARL5B, ARL6IP1, ASPM, ATAD2, ATF4, ATM, ATP5F1B, ATP5PB, ATP5PD, BCLAF1, BRWD1, BZW1, CALD1, CALM2, CAND1, CAPZA2, CBX3,
CCNG1, CCT2, CCT8, CDK1, CENPE, CHPT1, CLTC, CNIH1, CNOT7, COXFA4, CSDE1, CSE1L, CUL5, CYCS, DEK, DEPDC1, DHFR, DHX40, DHX9, DNAH14, DNAJA1, DNAJB14, ECT2, EEF1A1, EIF3E,
ETNK1, FAM111B, FAR1, FN1, FUBP1, GALNT18, GLO1, GMFB, GUCY1A2, H2AZ1, H4C2, H4C3, H4C4, H4C5, H4C8, HELLS, HMGB1, HMGB2, HMGCS1, HMGN1, HMGN2, HMMR, HNRNPA2B1, HNRNPR, HSP90AA1,
HSP90B1, HSPA4, HSPD1, HSPE1, IDH1, IDI1, KIF11, KIF5B, KNL1, KNTC1, KRR1, LDHA, LDHB, LIN7A, LPP, MAD2L1, MAP9, MATR3, MDH1, MIPOL1, MIS18BP1, MKLN1, MOB4, MRPL42, MSMO1,
MT-ATP6, MT-ND4L, MTHFD2, MTRNR2L10, MTRNR2L12, MYL6, MYNN, NACA, NAP1L1, NCAPG, NDUFA5, NPM1, NUCKS1, NUDT21, NXF2, OXR1, PAICS, PANK3, PBK, PEG10, PHF14, PHIP, PHTF2, PLCG2, PLLP,
PPA1, PPIA, PRDX3, PRELID3B, PRKAA1, PRKCI, PSMA4, PSMC2, PSMC6, PTAR1, PTMA, PTPN18, PTPRB, PUS7L, RALGPS2, RDX, RGPD5, RGS2, RO60, RPL11, RPL21, RPL23, RPL23A, RPL26, RPL31,
RPL41, RPL5, RPL6, RPL7, RPS14, RPS23, RPS3A, SCAMP1, SCOC, SEC11A, SEPTIN7, SET, SF3B1, SLC39A10, SMARCA5, SMC3, SMCHD1, SRP9, SRSF6, SSX2B, SSX2IP, STAG2, STARD4, STEAP1, STEAP2,
STMN1, SUB1, SVIP, TAX1BP1, TBL1XR1, TCP1, TMED7, TMEM106C, TMPO, TMSB10, TOP2A, TPR, TRIM36, TSPAN8, TTK, TWF1, TXN, UBA6, UBC, UBE2D3, UBE2E3, UBE2N, UCHL5, UHMK1, UQCRB,
UQCRH, USP47, VPS13A, WDR72, WDR74, XPO1, XRCC5, ZBTB41, ZNF24, ZNF33A, ZNF638, ZNF680, ZNF736
